Set: CPC006 THP1 6H-BRD-K41859756-10.0
Species: Homo sapiens
Database: Enrichr library LINCS L1000 Chem Pert
Set type: genes differentially expressed after treatment with a drug or compound
Resource: https://clue.io/

Up-regulated or higher (56):
HSP90B1, PPP2R5D, ASPN, NRTN, ENPP1, OR10J1, FUBP1, MTCL1, CYP1A2, DICER1, NRSN2, EDA, IDUA, TG, RPS16, KNG1, GNAI3, ANXA2P1, ZNF646, KRT5, DYNC1LI2, GDF3, RITA1, INF2, AKAP8L,
CALCRL, CALM1, FBXW10B, EIF3M, BUB1, CCND2, APAF1, BABAM2, APBB2, DDX19A, IMPDH1, CDC14B, ANPEP, ANXA2P2, KLK13, APOOL, MYO1F, OGT, IL17RC, CTBP2, MELK, STIMATE, ADH5, PROM1, PTK2B,
ING1, CD33, ACAP1, ATP6V0A1, ALDH1A2, AKAP9

Down-regulated or lower (52):
- RBMS1 (RNA binding motif single stranded interacting protein 1)
- PRR16 (proline rich 16)
- BBS4 (Bardet-Biedl syndrome 4)
- SHLD2 (shieldin complex subunit 2)
- CDH3 (cadherin 3)
- CASP2 (caspase 2)
- AAK1 (AP2 associated kinase 1)
- SNX11 (sorting nexin 11)
- CPE (carboxypeptidase E)
- FGFR3 (fibroblast growth factor receptor 3)
- GPR65 (G protein-coupled receptor 65)
- EPAS1 (endothelial PAS domain protein 1)
- ESR1 (estrogen receptor 1)
- DNTTIP2 (deoxynucleotidyltransferase terminal interacting protein 2)
- SESN1 (sestrin 1)
- ARHGEF10 (Rho guanine nucleotide exchange factor 10)
- TIMM9 (translocase of inner mitochondrial membrane 9)
- FBN1 (fibrillin 1)
- CDC45 (cell division cycle 45)
- CSTF1 (cleavage stimulation factor subunit 1)
- TLE1 (TLE family member 1, transcriptional corepressor)
- DCAF7 (DDB1 and CUL4 associated factor 7)
- ACTG1 (actin gamma 1)
- NIPSNAP2 (nipsnap homolog 2)
- CDC25B (cell division cycle 25B)
- ACRV1 (acrosomal vesicle protein 1)
- SMNDC1 (survival motor neuron domain containing 1)
- CDK7 (cyclin dependent kinase 7)
- CASKIN2 (CASK interacting protein 2)
- WASHC3 (WASH complex subunit 3)
- ATP6V1D (ATPase H+ transporting V1 subunit D)
- HSPA1A (heat shock protein family A (Hsp70) member 1A)
- FLJ11292
- ASB4 (ankyrin repeat and SOCS box containing 4)
- BPESC1 (blepharophimosis, epicanthus inversus and ptosis candidate 1)
- ACOT7 (acyl-CoA thioesterase 7)
- CNOT4 (CCR4-NOT transcription complex subunit 4)
- SPEN (spen family transcriptional repressor)
- MICALL1 (MICAL like 1)
- ALDOA (aldolase, fructose-bisphosphate A)
- QTGAL (queuosine-tRNA galactosyltransferase)
- DKFZP434A062 (uncharacterized LOC26102)
- ADRA1A (adrenoceptor alpha 1A)
- CHRNA3 (cholinergic receptor nicotinic alpha 3 subunit)
- FRZB (frizzled related protein)
- HEMK1 (HemK methyltransferase 1, mitochondrial release factors N(5)-glutamine)
- BHMT2 (betaine--homocysteine S-methyltransferase 2)
- HNRNPL (heterogeneous nuclear ribonucleoprotein L)
- FLJ42627 (uncharacterized LOC645644)
- SCP2 (sterol carrier protein 2)
- ANO10 (anoctamin 10)
- TCEA2 (transcription elongation factor A2)
